Organism: Homo sapiens
Source: Enrichr library HDSigDB Human 2021
Set type: gene signatures collected for Huntington's disease research
Resource: https://www.hdinhd.org/

Genes (304):
AAMP, ACOT13, ACTR1B, AHI1, AKR1A1, AKR1B1, ALDOA, ALKBH6, AP3D1, AP4S1, ARF1, ARFIP2, ARHGDIA, ARL8A, ARPC4, ASB8, ATP5F1B, ATP5F1D, ATP5PO, ATP6V0D1, ATP6V1G2, AURKAIP1, AZI2, B2M, BANF1,
BBIP1, BBLN, BLOC1S1, BSCL2, BTBD2, C1QBP, CACYBP, CALM2, CALM3, CAPNS1, CAPNS2, CAPZA2, CAPZB, CCDC92, CCNG1, CD81, CDK16, CDK4, CEND1, CFDP1, CFL1, CFL2, CNBP, CNIH2, CNOT7,
COMMD6, COPS6, COPS7A, COQ5, COX5A, COX8A, CRIPT, CTXN1, CYB5A, CYC1, DAD1, DCTN5, DDX39B, DESI1, DMWD, DNPEP, DOP1B, DSTN, DTX3, DUS3L, DYNLRB1, EDF1, EEF1G, EEF2, EID1,
EIF3G, EIF4A1, EIF4A2, EIF4H, EIF5, EIF5A, EIF5AL1, ELMO1, EMC4, ERGIC3, FAM156A, FAM156B, FAM8A1, FDX2, FGF13, FHL1, FKBP1A, FKBP1C, FKBP3, FKBP8, FLAD1, GABARAP, GAPDH, GDAP2, GDE1,
GDI1, GDI2, GET3, GNA11, GNG3, GNG5, GNG5B, GOLPH3, GPI, GSK3A, GTF2A2, H2AZ1, HAP1, HARS1, HDAC11, HIGD2A, HIGD2B, HNRNPAB, HPRT1, HSBP1, IDH3B, INPP5K, IPO13, KLC2, KLHDC2,
LAMTOR5, LDHA, LIX1, LSM1, LSM14B, LZTR1, MAGOH, MALSU1, MAP2K1, MAPK3, MAPRE3, MARCKS, MED21, MED30, MEIS3, MEIS3P1, MEIS3P2, MFF, MLF2, MORN4, MOSPD3, MRPL30, MRPL4, MTX2, MYL12A,
MYL12B, NABP2, NAPA, NBDY, NDFIP1, NDN, NDRG3, NDRG4, NDUFB10, NDUFB8, NDUFS4, NDUFS7, NDUFS8, NISCH, NPM1, NR1H2, NSMF, NT5M, NUDT3, OAZ1, OLA1, ONECUT1, OTUB1, PACRG, PAICS,
PAIP2, PCNA, PCSK1N, PDE6D, PDHB, PDZD11, PEA15, PFN1, PKM, PNKD, PNO1, PNRC2, PPIA, PPM1G, PPP2CB, PPP2R1A, PPP2R2B, PPP2R5B, PRDX1, PRDX2, PRELID1, PRKACA, PRKAR1B, PSMB2, PSMB5,
PSMB6, PSME1, PTCD2, PTGES3, PTOV1, RAB11A, RAB11B, RAB12, RAB2A, RAB3A, RAB5B, RAB5C, RAB6A, RAB6C, RAB6D, RAN, RANBP1, RBBP6, RBBP7, RBM3, REXO2, RIT2, RNF10, RNF220, RPL18A,
RPL4, RPPH1, RTL8A, RTL8B, RTL8C, SDCBP, SDHA, SDR39U1, SELENOM, SELENOW, SFXN3, SH3BP1, SIRT2, SIRT3, SLC25A23, SLC25A3, SLC25A4, SMAP2, SMIM8, SNAP47, SNAPC2, SNRNP40, SNRPN, SNURF, SNX12,
SOD1, SRA1, SRM, SSR3, STK25, STUM, STX12, SYNGR3, TAF9B, TCF25, TCP1, TECR, TLE5, TMEM126A, TMEM167B, TMEM53, TMSB10, TNNT2, TONSL, TPGS1, TPPP3, TPRG1L, TRAPPC1, TRAPPC3, TRIM32,
TRNP1, TRPC4AP, TSC2, TTC7B, TUNAR, UBA1, UBE2B, UBE2D2, UBE2D3, UBE2Q1, UBE2R2, UBL7, UBXN6, UQCR10, UQCRC1, UQCRC2, USP14, VAMP2, VBP1, VDAC1, VDAC3, VEGFB, WDR35, WDR45, WDR7,
WDR83OS, YWHAG, YWHAQ, ZWINT

Gene set: Genes Up-Regulated In Striatal Cholinergic Interneurons Of HdhQ170 Vs HdhQ20 PMID32681824
Study: PMID:32681824
